Organism: Homo sapiens
Source: Harmonizome dataset LINCS L1000 CMAP Chemical Perturbation Consensus Signatures
Set type: small molecule perturbation
Association: gene-small molecule associations by differential expression of gene following small molecule perturbation
Measurement: gene expression by L1000 assay

Increased expression (247):
PEPD, PPP4C, GUK1, PYCR3, GPD1, KRT33A, PHKG1, SNN, PAX3, OPRL1, EIF4A1, IL17RC, CEBPA, RAB31, BET1L, PSPN, SDHAF1, SNCB, GRTP1, DGAT1, H1-3, TWF2, CDK5, CCDC85B, NKX3-2,
SH3TC1, CCNC, FBXL8, CRYBB2, ACOT8, TRPM8, BZW2, KLK15, MOSPD3, EMC9, CENPBD2P, RASGRP2, HYAL2, TOM1L2, RAB5IF, RFC2, POU3F2, KCNF1, DBNDD1, FGF6, RRP7A, BCAP29, FKBP14, PPP2R5B, SIVA1,
ANKRD2, SPEG, MRPL12, CASZ1, ASIP, RAB40C, GFUS, FNDC4, ERH, LY6H, G0S2, TXN2, AMD1, BTNL8, ABCB8, CLDN15, CEND1, SLC15A1, TRABD, MRPS11, RAC3, CD52, CCK, CPVL, GCAT,
IGFLR1, NDUFB8, SOSTDC1, PCDHGC3, ZNF771, MYCNOS, ANTKMT, LYL1, MCAT, EXO1, FOXB1, NCAPH2, CRIP2, ARHGAP4, CAMK1, PITX3, H1-1, ZDHHC14, REM1, IRX4, RLBP1, H1-0, NECAB3, POLR2J2, TRMU,
SNTG2, ACE, GPS1, SAMD4B, CYP46A1, GAS2L1, DDX51, HNF1A, EXOSC4, DDT, TIMM10, CLDN18, UEVLD, KHK, POLR2D, PAX7, MTTP, COQ8B, DGCR6L, SDHAF3, SPTB, EMC8, CMC2, PRELID3B, NDUFA9,
NXPH4, HS6ST1, TULP1, PDE9A, HPCAL1, MPG, POLD1, DEF8, NDUFAB1, MYBPC3, MAP3K10, ABCG5, COX6A2, CBX8, RAMP1, SGTA, MSRB1, MLN, GET1, CYC1, FER, EFNA3, SCN2A, ATXN7L1, MRPS18A,
AHDC1, ADK, CIDEC, GNG4, GPR135, OVOL1, RBFOX1, ABHD17A, ADRA2B, KLHL23, TEDC2, SLC27A5, SPHK1, SH2D1A, ASIC4, UCKL1, SHANK1, ADAMTS13, SREK1IP1, TOLLIP, DGKQ, ZNF343, TREX2, TMSB15A, ARSF,
KLHDC3, NKX2-8, PCBP3, TAGLN2, PSMD13, UBE2G2, MUC3A, ACADS, BTNL3, ZNF669, APOC2, SLC50A1, C2orf72, LGALS1, ACOT11, BCL7C, GALK1, RHBDD3, NINL, HTR1A, PCDHGA10, SIGLEC7, ATP5MC3, SULT4A1, BFAR,
TYROBP, RND2, GRK2, ATP6V0B, CENPN, MRPS12, BARX2, ERI3, MBD3, SNX11, MVK, SEC14L2, GET3, POLR2F, SLC35A3, PML, KCNE1, OSBPL2, MDH1, CSPG5, CD300A, TMEM208, ATP5F1E, PPP1R37, RIOX2,
PPP1R1A, ZMAT5, SLC25A10, ZNHIT1, CACNA1F, IDH3A, CADM4, NTAN1, PYY2, RPS6KB2, TIGAR, TLX3, RXFP3, BCAS4, MRTO4, SNRPB, MIS18A, CD1B, GNB1L, DNAH17, NIP7, CDHR5

Decreased expression (227):
ARHGAP1, KAT7, DNAJC13, SETD1B, MAN2B2, ZEB2, PZP, FCHSD2, PABPC1, PLCB4, EGFL6, MDC1, PDGFRB, CYTIP, RSF1, COL14A1, SF3A1, TSC1, TENM4, TXLNA, FLOT1, ECPAS, KCNJ2, TGOLN2, SRPRA,
TMEM109, HNRNPU, ZFYVE26, POU2AF1, TAP1, CREBBP, ZC3H11A, EXOC2, SMC3, VPS52, ADD1, PABPC4, PHIP, PDZRN4, PARP1, KLHL3, NID2, SELP, HSPA1L, ZC3HAV1, ZNF318, SLC39A8, VLDLR, AP1G1, FOCAD,
HTATSF1, TRIP12, PLAA, CCNI, YLPM1, GPR107, SPTA1, TP53BP1, CTCF, PIK3CB, S100PBP, RIPOR2, SSRP1, ELMO1, PAX8, ERMAP, TSBP1, BCL2L14, NSD2, DPF2, PIK3R4, FASLG, ADNP, GOLGA1, RABGGTA,
SMARCAL1, DROSHA, ZNF257, CXCL10, ATF7IP, SLAMF1, ABCF1, ZHX2, BBS1, PHF8, TNS3, MXRA5, PIK3CD, FNBP4, GUCY1A2, NCOA6, NOL9, SEC16A, PITRM1, APOL6, FAM193A, BACE1, TESMIN, TECPR2, C2CD3,
TRIM44, MED13L, DIAPH3, RALBP1, KHDRBS1, HERC1, NFKB1, POLA1, HCFC1, SMARCA2, ARAF, JCHAIN, IDO1, SMARCA4, RREB1, TEC, RPAP1, CBX5, HUWE1, CILP, TAPBP, ZBTB40, MYOF, NR3C2, LAMP1,
PPFIA1, CCN3, CCDC7, SLAMF8, ZNF638, EDAR, CASC3, DENND4A, WDR44, MED12, ASXL2, ERCC5, UBR4, P2RY13, CDC16, NABP1, KIFAP3, ZMYM3, SRSF4, TIMELESS, ANKRD13C-DT, TPP1, SUGP2, RCAN2, DTX4,
CAMSAP1, MAP2K5, EP400, CXCL9, HECW1, CYP2B6, IGHMBP2, BTN3A2, NOX1, THSD4, RERE, SORBS2, MBTPS1, AARS1, KDM6A, STS, MEFV, R3HDM1, TFF3, SENP6, EXOSC10, MAN1A1, LAX1, FSCN1, CEL,
TMEM131, BICRAL, NELFA, THADA, MS4A2, ZNF695, MAML1, DPP3, CHST4, SMC1A, PTPRC, CRTC3, MLPH, ITGA9, NEO1, MTOR, RUNX1T1, FAM20B, RBPJ, LAMP3, RESF1, ITK, RNF4, PSG1, INTS9,
CNOT1, RBM10, BRD7, PRPF8, TTC28, UBE2Q1, CELF2, C2orf68, GCN1, HDAC6, SCARF1, FMOD, DDX43, ZNF227, PHC1, AGO1, SLTM, ESYT1, TSC22D1, CTAGE1, TFCP2, VAV3, LY75, RBM23, SIK3,
PCBP1, BLTP1

Gene list: BRD-K68939871
